Plus Cirmtuzumab Achieves Greater GSE108632 1
Homo sapiens, Enrichr library RNAseq Automatic GEO Signatures Human

Study: GSE108632
Set type: genes differentially expressed between conditions of a GEO RNA-seq study

Up-regulated or higher (250):
ABHD17A, ABHD17C, ABT1, AC002310.11, AC091654.7, ACOT8, ACY1, ADA, AHCY, AKR1C4, AL021546.6, ALDH16A1, ALDH3A2, ALKBH7, ALYREF, ANAPC11, AP003419.11, ATP5F1D, ATP5ME, ATP5MF, ATP6V0E1, AURKAIP1, BAG2, BCL2L12, BOLA1,
BOLA2, BOLA3, BTG2, C1orf35, CANT1, CAPS, CARS2, CCDC3, CD320, CDC6, CDT1, CEP41, CFDP1, CH507-9B2.3, CHCHD1, CHCHD2, CLPSL1, CLTA, CMC1, CNPY3, COA6, COA8, COL9A3, COMMD6, COPS9,
COX16, COX17, COX5B, CPVL, CTC-487M23.8, CTD-2287O16.1, CTSC, CTU2, DCXR, DDT, DLL1, DMAC1, DNAJC15, DNPH1, DTYMK, EEF1D, EMC6, ENHO, FAAP20, FABP3, FABP5, FASTKD1, FASTKD4, FKBP3, FSAF1,
GADD45GIP1, GAMT, GEMIN7, GINS2, GLRX2, GMNN, GPX1, GUK1, H2AC17, H2AC19, H2AJ, H2BC12L, H2BC9, H4C8, H4C9, HAUS4, HAUS7, HES4, HIKESHI, HSPE1, HSPH1, IFRD2, ISCA2, JTB, KLF2,
LENG1, LGALS3, LRRC45, LSM4, LSM7, LYAR, MAGOHB, MCM10, MCRIP2, MCTS1, METTL21A, MGST2, MIEN1, MIF, MIPEP, MIX23, MMP11, MRM1, MRPL12, MRPL20, MRPL34, MRPL40, MRPL52, MRPL53, MRPL55,
MRPL57, MRPL58, MRPL9, MRPS12, MRPS15, MRPS34, MRPS7, MSRB2, NAA38, NALF2, NAT14, NCLN, NDUFA11, NDUFA13, NDUFA7, NDUFAB1, NDUFAF8, NDUFB1, NDUFB11, NDUFB2, NDUFB5, NDUFB6, NDUFB7, NDUFC1, NDUFS8,
NME1, NME2, NOSIP, NPDC1, NR2C2AP, NUBP2, NUDT1, OMA1, ORMDL2, OVCA2, OXLD1, P2RX5, PAM16, PAQR4, PAXX, PCLAF, PCNA, PCYT2, PDCD5, PEX6, PGP, POLA2, POLD2, POLE2, POLE4,
POP4, PPAN, PPIL1, PPP1R37, PRELID1, PSMB10, PSMG4, PXMP2, QPRT, QTRT1, REX1BD, RIOX2, RNASEH2C, RP11-163E9.2, RP5-864K19.6, RPL21, RPL21P119, RPL36AL, RPP25L, RPSAP8, RRM2, RRP7A, RRP9, RSAD1, S100A16,
SAPCD2, SDF2L1, SDHAF1, SELENOH, SELENOW, SLBP, SLIRP, SMCO4, SMDT1, SMIM11, SMN1, SMUG1, SNRPE, SPDEF, SRPRB, SRSF2, STOML2, SUGT1, THBS2, THOP1, TIMM13, TIMM9, TLR3, TMA7, TMEM121,
TMEM138, TMEM147, TMEM160, TMEM183A, TMEM81, TOMM5, TRAPPC4, TRAPPC5, TRMT1L, TSEN54, TSPO, TTYH1, UBL5, UHRF1, UQCC2, UQCC3, UQCR11, UQCRQ, UTP18, UXT, XAGE1B, XRCC3, YARS2, ZNF593, ZNG1C

Down-regulated or lower (250):
ABCC3, ABLIM1, AC007318.5, ACSL4, ACTG1P20, ADAMTS4, ADD2, AGO4, AHCYL2, AL356053.1, APOBEC3G, APOLD1, ARFGEF2, ARHGAP29, ARHGAP42, ARHGEF34P, ARHGEF6, ASS1P2, ATRN, ATRNL1, AXL, BACE1, BCL6, BMPR2, BOD1L1,
BPNT2, C1RL, C22orf15, CABP4, CBLB, CCDC50, CCL28, CD72, CDC14B, CDHR2, CEP170, CHD2, COL10A1, COL19A1, COPZ2, CRTC3, CRYBG1, CSGALNACT2, CTAGE15, CTD-2105E13.6, DCAF12L2, DDHD2, DENND2B, DIP2C, DNAH17,
DNAH2, DNMBP, DOCK5, DOCK8, DSG3, DST, DUSP5, EDNRA, ENPP1, EPB41L2, EPHA4, ERN1, FAM110C, FAM3C2P, FAM90A28P, FBLN5, FBN1, FER1L5, FKBP9, FOXO3B, FRY, FRZB, FTH1P20, GAB2, GABRR1,
GCOM1, GLB1L, GPHRB, GPLD1, GPR176, GTF2IRD2B, HIVEP2, HLF, HMCN1, IDS, IFT54, IGF2BP1, IGSF1, ITGA1, ITGAV, ITIH6, JAK1, KAT6B, KATNIP, KIAA1671, KLF7, KLK11, KMT2E, L3MBTL3, LILRA6,
LIMA1, LIMS1, LLNLF-187D8.1, LOX, LRP1, LRRC37A9P, LTBP2, MAOB, MAP7D2, MEDAG, MGAM2, MSN, MT1G, MTCL2, MTMR3, MTMR7, NAP1L3, NAV3, NCOA3, NCOA6, NCOA7, NCR3LG1, NES, NFATC2, NIPSNAP3B,
NOTCH2NLA, NR3C1, NUAK1, NXPE3, OGDHL, PALM2AKAP2, PCDHGA4, PCDHGB1, PCYT1B, PDE3A, PDGFRA, PDZD2, PER2, PIK3CD, PIP4P2, PLA2R1, PLEKHM3, PLPPR4, PLXNA2, PMP22, POM121, PRKAA1, PRRX1, PTPN12, PTPRK,
QRFP, RASA3, RASGRF1, RASGRF2, RBM44, REDIC1, REL, RGS5, RP11-1012A1.7, RP11-231C14.6, RP11-244E17.1, RP11-3J10.7, RP11-434D12.1, RP11-480I12.9, RP11-496I2.5, RP11-514P8.6, RP11-529F4.1, RP11-57K17.1, RP11-767N6.2, RP11-77K12.5, RP5-1022E24.6, RPL21P42, RPS3AP6, RYR3, SAA1,
SCML2P1, SEC31A, SEMA5A, SGPP2, SH3RF1, SH3RF2, SIN3A, SIPA1L2, SLC22A15, SLC22A4, SLC23A2, SLC2A3, SLC2A9, SLC35D1, SLC6A6, SMG1P1, SNX20, SORBS1, SPDYE15, SPIRE1, SPX, SRGAP1, SRGAP2D, SRGAP3, SRL,
SSU72L1, ST3GAL1, ST6GAL2, STAG3L1, STING1, STON1-GTF2A1L, STON2, SUPT6H, SVIL, SWAP70, SYNE1, SYNJ2, TAF2, TATDN2P2, TCP11, TET1, TGM2, TIPARP, TMTC2, TOMM20L, TP53INP2, TRAF3IP3, TREML2, TRIM43, TRIM44,
TRIM49B, TRIM49C, TRIM74, TRO, TSPAN8, TSPYL4, TTC23L, TTC28, TUBB1, UBASH3B, ULBP1, USP53, VIT, WNK1, WNT5B, WWTR1, YPEL1, ZDBF2, ZNF511-PRAP1, ZNF697, ZNF713, ZNF75D, ZNF778, ZSCAN23, ZYG11A
